Organism: Homo sapiens
Source: Enrichr library LINCS L1000 Chem Pert
Set type: genes differentially expressed after treatment with a drug or compound
Resource: https://clue.io/

Up-regulated or higher (162):
ABCC6, ABCC8, ABR, ADH5, AGRN, AHCYL2, AKAP8L, AKR1C2, AKR1C3, ALDH7A1, ANGPTL2, ANKRA2, AP1S1, AP2B1, APBA1, APBB2, APOE, AQP4, ARHGAP19, ARHGAP22, ARHGAP28, ARID1A, ARIH1, ARPP19, ARRB2,
ASCC3, ATF5, ATP6V1G1, BAP1, BAX, BBIP1, BCL7C, BNIP3, BTF3P11, C1QA, CA12, CA4, CACNA1D, CACTIN, CALD1, CALU, CAPN9, CCDC144A, CCDC59, CCKBR, CCNA1, CCNA2, CCND1, CCND2, CD4,
CDKL3, CDO1, CEP72, CHMP4A, CHRDL1, CLCN7, CLEC16A, CLEC4A, CLOCK, CLPTM1, CNOT8, COCH, COL1A1, COL4A3, COPS7B, COPS8, COPZ2, CORO1A, CREG1, CRH, CRISP1, CRLF3, DCHS2, DDX52, DHRS12,
DKFZP434A062, DMTN, DNAH3, DNASE1L3, DNMT3L, DRD1, DST, DTX2, ELK1, EPOR, EPS8L1, ETV2, FBXL12, FBXO24, FOSL2, GADD45A, GNAI3, GNB5, GRK6, GRM1, GTF2E2, GYG2, H2AX, H4C4, HDAC6,
HERC6, HSPH1, IFI44L, IFNW1, IFT74, IGHM, IL17RC, IL22RA1, IMP4, ISOC1, JMJD7, KHDRBS3, LAMA3, LAP3, LDB3, LHFPL6, LRPAP1, MAP2K2, MAP3K4, MEIS3P1, MELK, MPIG6B, MRM1, MRPL33, MTERF3,
MTMR7, NAXD, NBR1, NCR3, NEU2, NEUROG3, NOTCH1, NPAS2, NPTN, NRG1, PAGR1, PATJ, PIN1P1, PLS1, PNLIPRP2, POGLUT2, PRCP, PROS1, PRY, PSEN1, PTK2B, PTMA, RARB, RELB, RETREG2,
REX1BD, RIPOR1, SRCAP, ST3GAL6, TAF7L, THAP12, TMEM97, UBE2C, VCAM1, VWA7, ZNF451, ZNF586

Down-regulated or lower (83):
- ASGR1 (asialoglycoprotein receptor 1)
- RFX5 (regulatory factor X5)
- NUSAP1 (nucleolar and spindle associated protein 1)
- HRH3 (histamine receptor H3)
- EPO (erythropoietin)
- ASMT (acetylserotonin O-methyltransferase)
- ATP2A3 (ATPase sarcoplasmic/endoplasmic reticulum Ca2+ transporting 3)
- NUDT21 (nudix hydrolase 21)
- LYRM1 (LYR motif containing 1)
- ACBD3 (acyl-CoA binding domain containing 3)
- HFE (homeostatic iron regulator)
- DSP (desmoplakin)
- FBN1 (fibrillin 1)
- PSG6 (pregnancy specific beta-1-glycoprotein 6)
- GNPDA1 (glucosamine-6-phosphate deaminase 1)
- CADM4 (cell adhesion molecule 4)
- BMP5 (bone morphogenetic protein 5)
- CHD3 (chromodomain helicase DNA binding protein 3)
- ELK4 (ETS transcription factor ELK4)
- LPGAT1 (lysophosphatidylglycerol acyltransferase 1)
- C1orf56 (chromosome 1 open reading frame 56)
- CISD1 (CDGSH iron sulfur domain 1)
- C10orf88 (chromosome 10 open reading frame 88)
- FAT1 (FAT atypical cadherin 1)
- NRAS (NRAS proto-oncogene, GTPase)
- EED (embryonic ectoderm development)
- ELAVL1 (ELAV like RNA binding protein 1)
- DDX3X (DEAD-box helicase 3 X-linked)
- PAK6 (p21 (RAC1) activated kinase 6)
- DMAC2L (distal membrane arm assembly component 2 like)
- LINC01565 (long independently transcribed non-coding RNA 1565)
- PRDX6 (peroxiredoxin 6)
- BHLHE40 (basic helix-loop-helix family member e40)
- DOCK6 (dedicator of cytokinesis 6)
- ERAP1 (endoplasmic reticulum aminopeptidase 1)
- INTS15 (integrator complex subunit 15)
- CLDN7 (claudin 7)
- ADM (adrenomedullin)
- EIF4A1 (eukaryotic translation initiation factor 4A1)
- FDFT1 (farnesyl-diphosphate farnesyltransferase 1)
- MAPKAPK2 (MAPK activated protein kinase 2)
- ARHGAP44 (Rho GTPase activating protein 44)
- HAUS5 (HAUS augmin like complex subunit 5)
- DKK3 (dickkopf Wnt signaling pathway inhibitor 3)
- HSF1 (heat shock transcription factor 1)
- NIPSNAP1 (nipsnap homolog 1)
- S100A13 (S100 calcium binding protein A13)
- BMP4 (bone morphogenetic protein 4)
- GINS1 (GINS complex subunit 1)
- CDKN1C (cyclin dependent kinase inhibitor 1C)
- GNG11 (G protein subunit gamma 11)
- TIMM9 (translocase of inner mitochondrial membrane 9)
- RUVBL1 (RuvB like AAA ATPase 1)
- SH3BP5 (SH3 domain binding protein 5)
- IFNA2 (interferon alpha 2)
- H2AC8 (H2A clustered histone 8)
- CYP1A1 (cytochrome P450 family 1 subfamily A member 1)
- FGFR2 (fibroblast growth factor receptor 2)
- CCHCR1 (coiled-coil alpha-helical rod protein 1)
- PRR15L (proline rich 15 like)
- ABHD17A (abhydrolase domain containing 17A, depalmitoylase)
- JADE2 (jade family PHD finger 2)
- FHL2 (four and a half LIM domains 2)
- DHX29 (DExH-box helicase 29)
- CASP3 (caspase 3)
- TUBB6 (tubulin beta 6 class V)
- DEGS1 (delta 4-desaturase, sphingolipid 1)
- TCERG1 (transcription elongation regulator 1)
- IL6ST (interleukin 6 cytokine family signal transducer)
- GAPDH (glyceraldehyde-3-phosphate dehydrogenase)
- CGGBP1 (CGG triplet repeat binding protein 1)
- TMCO1 (transmembrane and coiled-coil domains 1)
- H3C8 (H3 clustered histone 8)
- JMJD6 (jumonji domain containing 6, arginine demethylase and lysine hydroxylase)
- METRN (meteorin, glial cell differentiation regulator)
- DAXX (death domain associated protein)
- ALX3 (ALX homeobox 3)
- IL4R (interleukin 4 receptor)
- GALNT7 (polypeptide N-acetylgalactosaminyltransferase 7)
- HLA-DMA (major histocompatibility complex, class II, DM alpha)
- AASDHPPT (aminoadipate-semialdehyde dehydrogenase-phosphopantetheinyl transferase)
- RAC2 (Rac family small GTPase 2)
- GOSR2 (golgi SNAP receptor complex member 2)

Set: CPC019 PC3 6H-vorinostat-10.0
